Organism: Homo sapiens
Source: Enrichr library LINCS L1000 Chem Pert Consensus Sigs
Set type: genes differentially expressed after treatment with a drug or compound
Resource: https://maayanlab.cloud/sigcom-lincs/#/Download

Up-regulated or higher (245):
ACTB, ACTN1, ACTN2, ADSL, AGR2, AK1, ALDH1A2, ALOX5, ANXA3, AP1S2, ASPM, ATP5F1D, ATP6V1D, ATP8A1, AURKA, AURKB, BANF1, BCL2A1, BIK, BIRC5, BNC2, BOP1, BUB1, C1QBP, CAP2,
CAPG, CAPNS1, CCNA2, CCNB1, CCNB2, CCNF, CCT2, CCT5, CD14, CD1E, CD44, CD83, CD8A, CDC20, CDCA3, CDCA4, CDKN2C, CDKN3, CENPE, CENPF, CENPU, CEP55, CKB, CLEC7A, CNN1,
CNPY3, CNR1, COQ2, CPVL, CSGALNACT1, CSRP1, CSRP3, CTPS1, CTSH, CTSZ, CXCL1, CXCL3, CXCL5, DDX39A, DEPDC1, DES, DHFR, DLGAP5, DPYSL3, DUOX2, ELP5, ESD, ESPL1, FAM111A, FCER1G,
FEN1, FOXG1, FOXM1, FXYD5, FYB1, G3BP1, GALE, GALNT12, GINS2, GPD1L, GPNMB, GPR18, GREB1, HAT1, HCK, HJURP, HMGB2, HMGCS1, HMGN2, HMMR, HNRNPH1, HSP90AA1, IFITM3, IFRD2, IGSF6,
IL7R, ITGA4, KIF11, KIF20A, KIF22, KIF4A, KLHL41, KRT13, KYNU, LAT2, LBR, LCN2, LMNB1, LMNB2, LTF, LXN, LYN, MAD2L1, MAF, MALL, MAN1C1, MARCKSL1, MB, MCM5, MCRS1,
MDFIC, MEA1, MKI67, MRPL40, MYBL1, MYBL2, MYH2, MYL1, NBL1, NCAPG, NCF4, NEK2, NELL2, NETO2, NFKB1, NOP56, NRIP1, NUP107, NUSAP1, ODC1, OLFM4, OXA1L, P2RY13, P3H2, PA2G4,
PACSIN3, PAK4, PAN2, PARM1, PBK, PCNA, PCP4, PDLIM4, PGAM1, PHB2, PHLDA2, PI3, PIMREG, PITX1, PKIA, PKM, PLAU, PLBD1, PLK1, PLK2, PLN, PLOD2, POU4F1, PPP1R14B, PRC1,
PRKDC, PSRC1, PTTG1, PUF60, QPCT, RACGAP1, RANBP1, RARRES1, RBM14, RBMX, RFC2, RNASE6, RNASEH2A, RNF144A, ROBO1, RPA2, RRM1, RRM2, RRS1, RUVBL2, SAMHD1, SCML1, SELENBP1, SELL, SERPINB6,
SERPINF1, SET, SFPQ, SLC25A46, SLC4A4, SLC5A6, SNRPB, SPC25, SRM, SRSF7, STC1, STEAP1, STMN1, SVIL, TACC3, TCL1A, TFF1, TGFBI, TMEM158, TMSB15A, TNC, TOP2A, TPM1, TPM4, TPX2,
TRA2B, TRIB2, TRIM28, TRIP13, TRMT5, TSPAN4, TSPAN8, TTK, TUBB, TUBB3, TUBB4B, TUFM, TYMS, UBE2C, UBE2S, USP7, VPS51, WFDC2, YWHAE, ZWINT

Down-regulated or lower (249):
FABP4, SLC26A2, ANXA5, CTH, EFNA1, S100P, ALDH18A1, NDE1, CTSG, BST2, TSPAN13, TXNDC9, LY75, BMP2, A2M, SLC39A6, MT1HL1, GABARAPL2, MT1X, MGLL, STAT3, SAT1, ISCU, RPS27L, HAL,
SPRY1, IER5, DUSP5, HMOX1, DMD, GAB2, SERINC5, GOLM1, SEMA6A, GRAMD2B, SEC14L1, MXI1, YPEL5, RGS2, SPRED2, SARAF, FGA, SCNN1A, LIMS1, WDR45B, TRAM1, LY6E, BBX, SCGB2A1, DUSP11,
CSTA, CDKN1A, FAM3C, MT1E, ZNF611, ATP6V1G1, FBXW12, ZNF423, MTHFD2, PLPP3, CREB3L2, PTGS2, PTPRE, TIPARP, SETD5, DSP, FYN, AHNAK, DNAJC6, MAP4K3, HOPX, RAPGEF5, MT1F, PDE2A, SLC38A1,
HAPLN1, KRT14, FZD6, TMEM45A, PLCB1, MT2A, NOTCH2NLA, DYNLT1, ARMCX3, BEX1, BDH2, ANO1, DDIT4, PERP, FBXO2, HBB, DNAJB9, LAPTM4A, MT1G, SLC30A1, ANGPTL2, SEC31A, SH3BP5, SFN, ALAS1,
ISG20, GAD1, FGB, HSPA4L, BCAP31, NFIL3, RAB11FIP1, NFATC3, CD9, RRBP1, FTH1, KLHL24, RAPGEF2, RFTN1, SESN1, GFPT1, DEFB1, SPINK1, DNAJA3, FGFR1, VTCN1, DSE, BTG1, IFI27, TMEM59,
TXNIP, APOD, WIPI1, LEPROT, ARHGAP29, CXCL14, SORBS2, DCTN6, ATXN1, ACKR3, KRT23, KRT17, APOB, TERF2IP, SERINC1, GJA1, PLEKHA5, WDTC1, AQP1, TOB1, SCD, MPZL1, NSDHL, CES1, FASTKD5,
KCNK1, SERTAD2, DSTN, NTRK2, HECA, RRAGC, NPIPB3, AKR1C2, OSER1, GNAI1, COQ10B, ABCG1, IKZF1, HERPUD1, SCRG1, RAB9A, TJP2, SLC39A14, TNS3, SCGB1D2, IDS, GOLPH3, WIF1, ALDOC, CLEC3B,
PGRMC2, TMEM41B, KLF13, GCC2, TCEAL9, CPT1A, SCGB2A2, SH3YL1, SPP1, BPIFA1, TMEM100, KRT5, NMNAT2, ATF3, CDKN1B, BGN, AKR1C3, AREG, ISG15, PGRMC1, TNFRSF10B, BTG3, SIK1, TTR, WSB1,
PPP1R3C, FOXO4, ORM1, MYLK, FGG, AKR1C1, SLC2A6, GAREM1, FNDC3B, ZFP36L2, RBM34, PIKFYVE, SSR4, PLIN2, ITGBL1, CD55, PELI1, INSR, AKR1B10, YIPF6, PAPSS1, MT1H, MAGED1, CP, FEZ1,
HSPA1A, TMEM50B, SNAP25, CLDND1, ARHGEF7, EXT1, ETV5, SRGN, GLRX, ASS1, EZR, MFAP3L, SPINK2, PIK3C2A, NPC1, TRIM22, PLEKHM1, TP63, KIF5B, JAG1, ZNF264, SERPINA1, MT1M, CBLB

Gene set: Risperidone
